Organism: Mus musculus
Source: Enrichr library RNAseq Automatic GEO Signatures Mouse
Set type: genes differentially expressed between conditions of a GEO RNA-seq study

Up-regulated or higher (250):
Gabarapl1, Pappa, Nedd4l, Grem1, Mllt11, Lox, Plod2, Vgll3, 2310022B05Rik, Blcap, Oxtr, Rhob, Msn, Enah, Fam3c, Prps1, Slc6a8, Tagln, Acta2, Sparc, Fn1, Arhgap23, Cmip, Vcan, Hif1a,
Gm8292, Fam98a, P4ha1, Gm42464, Flnc, Slc2a1, Plod1, Cited2, Dner, Prdx4, Slc2a3, Sat1, Pip5k1a, Ccnd1, Atosb, Ntm, Tpm1, Pcbp4, Igfbp7, Vdac2, Ltbp2, Desi1, Timm17a, Pea15a, Eef1a2,
Gm18980, Smad7, Myocd, Ybx3, Atp6v0c, Gm14676, Ccn1, Krt7, Chpf2, Map1a, Galnt5, Ncor2, Scube3, Cpe, Qsox1, Pygb, Hhip, Slc16a3, Inhba, Spry4, Lmo7, Cald1, Pdcd4, Nomo1, Atp6v1e1,
Itga3, Ncdn, Crim1, Gas6, Plch2, Aplp2, Jag1, Col1a2, Sec61a1, Ccdc80, Gadd45a, Prps1l3, Dusp1, Pde1c, Cavin1, Dmd, Vamp2, Nrg1, Serpine2, Mical2, Opcml, Hapln1, Mamdc2, Ckap4, Plau,
Col4a1, Arpc4, Pde4b, Palld, Chpf, Gm10073, Syngr2, Tm9sf3, Dsp, Fhl2, Map2k3, Nfe2l1, Ltbp3, Nav1, Ppme1, Bdnf, Slc20a1, Gm7114, Serinc1, Cdkn1a, Plk3, Gm5915, Lamc2, Kansl2-ps, Rab1a,
Csrp1, Ldha-ps, Slc7a5, Il11, Bgn, Aldoa, Wnt5a, Smurf2, Fxr2, Slc22a23, Cep170, Edn1, Ccn2, Pgam1-ps2, Dstn, Sec22b, Fap, Srm, Nek7, Pgk1-rs7, Sdc2, Sirpa, Copz2, Itgb1, Slc4a7,
Dcbld2, Sh3bp1, Gm16209, Adamts1, Ccdc63, Cct3, Tgfb2, Sgk1, Cpeb2, Nefm, Gm11814, Nog, Pgrmc2, Rgs4, Cdh2, Mdfi, Mif-ps, Basp1, Cd151, Pcdh10, Igfbp2, Copa, Col11a1, Alkbh1, Tpm2,
Arf4, Actn1, Igfbp4, Ltbp1, Fbn2, Cryab, Ndufaf8, Mcfd2, Galnt1, Shc1, Flrt2, Kcnk3, Sbds, Tnpo1, Gm15266, Thbs1, Bcap31, Myl12a, Amigo2, Atp6v0e, Plxna2, Bri3, Gtpbp4, Hmga2, Col4a2,
Id3, Aldoart2, H2-T25, Rhoc, Picalm, Ntn4, Ssr3, Kcng1, Pcdh7, Mab21l1, Col5a1, Col1a1, Myl9, Slc39a4, Mt2, Anxa2, Edil3, Gm15427, Htra1, Plppr2, Ctps1, Anxa6, Stc2, Actn4, Cap1,
Stc1, Pold4, Rusc2, Pxn, Loxl2, Col8a1, Tfg, Gm5537, Ugp2, Actg-ps1, Dusp5, Dab2, Adam19, Rgs5, Calu, Pls3, Igfbp3, Efemp1, Ankrd1, Serpine1, Enc1, Itgb5, Fat1, Heph, Rpl26-ps2

Down-regulated or lower (250):
Trrap, Dchs1, Cks2, Camk1g, Kif2c, Sp3, Acsl3, Mxra8, Fzd7, Gm2862, Socs1, Hnrnph3, Mcm7, Ube2e3, Cemip, Pcdhgc3, H3f3b, Mab21l2, Pdgfra, Ankrd28, Tmem158, Gm21596, Stmn1, Col6a2, Rev3l,
Gm11223, Dsel, Nfix, Brd8, Anp32e, Zcchc24, Zfp608, Dpysl3, Msx1, Klf4, H1f10, Itpr3, Dcc, Col12a1, Hnrnpd, Hmgn2, Postn, Vezf1, Clec11a, Dennd2a, Ccnb2, Chd3, Asap1, Fbln1, Btf3,
Gm4870, S100a6, Mcm4, Nr2f2, Nek9, Crabp2, Etv1, Rrm1, Pde5a, Ezh2, Hnrnpm, Hnrnpul1, Kif20b, Smarcc2, Filip1l, Capg, Fzd1, Gm14892, Hnrnpa1, Nsd2, Foxm1, Foxf1, Cygb, Borcs7, Trbc1,
Prkca, Tox2, Cdkn2c, Hic1, Smc2, Srgap2, Mylk, Myh10, G6pdx, Smc4, Anln, Amot, Prdm8, Cdk17, Scg2, Ddx17, Igfbp5, Hspa1b, Sned1, Ckap5, Gm10052, Myo18a, Phlda1, H3f3a, Cacnb3,
Usp9x, Slc7a14, Plk1, Arhgef40, Hmgb2, Bacc1, Sfrp1, Olfml2b, Vegfa, Mat2a, Gm12503, Ncapd2, H2az2, Lmnb1, Slc6a15, Ptx3, Pparg, Ahcyl1, Med12, Meis2, Snrnp200, Lrig1, Cxcl12, Flot1, Reln,
Hdgf, Nampt, Hmgb1-ps6, Glul, Tmpo, Lmna, Zfp36l1, Hoxa5, Cacna1a, Pgd, Ccdc88a, Son, Gm4617, Syt11, H1f0, Bnc2, Srsf3, Hnrnph1, Ptprf, Srsf1, Il1r1, Ahnak, S100a4, Slit2, Phc1,
Rplp1, Asf1b, Cpne2, Olfml3, Ebf3, Slc37a2, Syngap1, Cenpf, Hnrnpu, Col5a3, Gm7067, Numa1, Galnt7, Gm7493, Itga2, Rps6ka3, Nptx1, Foxf2, Itga11, Tuba1c, Timp3, Col6a3, Ncam1, Rbbp7, Fads2,
H2az1, Colec12, Hnrnpa2b1, Fanci, Hnrnpr, Lmnb2, Hmgb3, Grk5, Arhgap35, Stmn2, Nucks1, Nrp1, Dock11, Tbl1xr1, Col6a1, Mknk2, Anp32a, Dnmt1, Fads1, Prrx2, Pdgfrb, Smarcb1, Rbmx, Prc1, Nrep,
Pten, Tkt, Tns3, Hmgb1, Tcf4, Fst, Nasp, Gm5643, Lgals3, Efnb1, Slc7a11, Cavin3, Cldn11, Scara3, Gfpt2, Pcdh18, Hipk2, Gm12989, Moxd1, Gm10136, Tcf12, Nid1, Ppp1r14a, Arl6ip1, Prpf8,
Ak2, Gm45062, Col16a1, Fam193b, Tnnt1, Cit, Runx2, Cdc20, Gdf5, Cdk2, Atp2b1, Vat1l, Pamr1, Tubb2b, Top2a, Man1a, Stmn3, Dek, Ptma, Itprid2, Nfatc4, Tia1, Gm12138, Smad3, Snx18

Gene list: Stabilizing Zkscan3 Safeguards Hmscs GSE146387 1
Study: GSE146387
